Organism: Homo sapiens
Source: Enrichr library LINCS L1000 Chem Pert
Set type: genes differentially expressed after treatment with a drug or compound
Resource: https://clue.io/

Up-regulated or higher (31):
- APMAP (adipocyte plasma membrane associated protein)
- ASRGL1 (asparaginase and isoaspartyl peptidase 1)
- BTF3P11 (basic transcription factor 3 pseudogene 11)
- C2CD5 (C2 calcium dependent domain containing 5)
- CYP2W1 (cytochrome P450 family 2 subfamily W member 1)
- DBI (diazepam binding inhibitor, acyl-CoA binding protein)
- DDX28 (DEAD-box helicase 28)
- DDX4 (DEAD-box helicase 4)
- EHD2 (EH domain containing 2)
- EPS15 (epidermal growth factor receptor pathway substrate 15)
- GPATCH1 (G-patch domain containing 1)
- HUNK (hormonally up-regulated Neu-associated kinase)
- IFT122 (intraflagellar transport 122)
- IGF2BP2 (insulin like growth factor 2 mRNA binding protein 2)
- ITGA2B (integrin subunit alpha 2b)
- KAT7 (lysine acetyltransferase 7)
- KHDRBS3 (KH RNA binding domain containing, signal transduction associated 3)
- LMX1B (LIM homeobox transcription factor 1 beta)
- LSM14A (LSM14A mRNA processing body assembly factor)
- MAGI2 (membrane associated guanylate kinase, WW and PDZ domain containing 2)
- MARS1 (methionyl-tRNA synthetase 1)
- NUP85 (nucleoporin 85)
- PRPF18 (pre-mRNA processing factor 18)
- PRY (PTPN13 like Y-linked)
- PTK2B (protein tyrosine kinase 2 beta)
- PTPRC (protein tyrosine phosphatase receptor type C)
- RPA1 (replication protein A1)
- SHC1 (SHC adaptor protein 1)
- SMNDC1 (survival motor neuron domain containing 1)
- TBC1D1 (TBC1 domain family member 1)
- ZKSCAN4 (zinc finger with KRAB and SCAN domains 4)

Down-regulated or lower (21):
ABCD3, ACSBG1, ARID4B, ASAP3, ATP9A, ATRX, ATXN7L1, BABAM2, BCL7A, CACNB1, CCL19, CDKN2D, COL8A1, DDX19A, HADHA, IGHM, PHGDH, PUM2, PVRIG, RFNG, ZNF586

Gene set: CPC014 PC3 24H-BRD-A06929388-10.0
